Set: KSR1 KNOCKOUT MOUSE GSE28228 SAMPLE 1912
Species: Mus musculus
Database: KEA3, kinase perturbations GEO library
Content: genes that change after a single kinase is perturbed (GEO study)

Genes (234):
Dbndd2, Cfl1, Hmgb3, Ube2s, H2az1, Has1, Ormdl2, Actb, Mt1, Ngef, Btg1, Arhgdia, Uck2, Fosl1, Areg, Rplp0, Fst, Ppp1r14b, Kif23, Hsp90ab1, Kcnk2, Gpc1, Mfge8, Arpc2, Tpi1,
Cystm1, Gsr, Ubb, Lbr, S100a4, Nucleolin, Cebpb, Hmga2, Rasa1, Gm7334, Lama5, Hopx, Hspa8, Eno1b, Rnf11, Rpl5, Serpinb6a, Ran, Nutf2, Sgk1, Eps8, Ywhah, Hsp90aa1, Eef1a1, Ptgs2,
Tagln2, Tpm4, 3830403N18Rik, Cd9, Ethe1, Prc1, Myl12a, Eif6, Pgk1, Mcm3, Glrx, Phlda1, Fxyd5, Cd14, Cebpd, Actg1, Gap43, Pls3, Slc2a1, Sema4b, Tubb6, Atp6v0e2, Gja1, U90926, Tmsb10,
Tgif1, Clic1, Pnpla2, Avpi1, Ppia, Ppa1, Upp1, Ahcy, Ereg, Rpl41, Anxa5, Tuba1c, Hspa4l, Jpt1, Tspan9, Nab1, Plac9, Twist2, Slpi, Cp, Hdgf, Alad, Aqp1, Cdk1, Pdpn,
Erh, Cxcl5, Ywhaq, Mcm7, Ier3, S100a6, Vasp, Ampd3, Anln, Prdx6b, Snrpe, Rps24, Pdia6, Ugdh, Cst3, Ccl2, Cdk2ap2, Ect2, Ctsl, Il1rl1, Pkm, Hsp90b1, Polm, Fkbp1a, Mt2,
Asf1b, Ptges, Gsto1, Nes, Epha2, Rps2, Nek7, Foxm1, Retreg1, Anxa3, Pcna, C3, Psma7, Cryab, Il6, Spp1, Lgals3, Rps6, Mycn, Llgl1, Lats2, Plin2, Procr, Plk3, Tubb5,
Tmem176b, Igf2bp2, H2-D1, Plaur, Uchl1, Ppp1r18, Snrpd2, Hmgn5, Timp1, Ybx3, Ell2, Ldha, Cck, Ptgs1, Odc1, Cog6, Cited2, H2-K1, Errfi1, H2ax, Basp1, Mbnl1, Itga3, U2af2, Srsf2,
Polr2f, Mapk6, Cxcl1, Cd24a, Nhp2, Tpt1, Ap1s1, Ly6e, Anp32e, Dhrs1, Lgals1, Atp1b3, Dcn, Tuba1b, Syngr1, Ptma, Lmna, Apex1, Hspa5, Htra1, Ramp3, H2ac6, Col8a1, Cks1b, Nfe2l2,
Manf, Prl2c2, Kcnn4, Dab2, Sat1, Rtn4, Mtpn, Prdx6, Klf5, Emp1, BC094435, Ggct, Prl2c3, Hbegf, Gm11847, Calm1, Nfkb1, Acot7, Crip1, Ankrd1, Cdh2, Hspd1, Ugcg, LOC67527, Gapdh,
Prrx1, Fkbp5, S100a11, Cavin2, Msln, Txn1, Cct7, Ezr, Otud4
